# LJP008 PC3 24H-dasatinib-0.04

Organism: Homo sapiens
Source: Enrichr library LINCS L1000 Chem Pert
Set type: genes differentially expressed after treatment with a drug or compound
Resource: https://clue.io/

Up-regulated or higher (91):
SLC25A6, KRT18, ENPP4, P4HTM, FBP1, CADPS2, RSF1, POU2AF1, GALNT7, IFITM1, HLA-B, CRISP3, LY75, SEL1L3, AZGP1, HLA-C, LPIN2, AGR2, NLGN4X, LGALS3BP, PLS1, SNCA, DEPTOR, BHLHE41, MLPH,
ATP2A3, PLCG2, IFI44, XIST, ATP1A1, AQP3, CLNS1A, SPINT2, AAMDC, CCDC92, ASMTL, TST, HPGD, CCND1, CEACAM5, NMRK1, DYNLT3, LPCAT1, CD55, DUSP4, EPCAM, STK26, MAP3K5, EHD3, MEIS1,
PACSIN2, ANK3, GAB2, TXNIP, TPD52, PLEKHB1, ETV1, IFIT3, BEX4, IFIT1, CYB561, HOOK2, STS, RAB25, CEACAM6, LAMP3, VNN1, IGFBP2, SGK1, THY1, ZCCHC24, RARRES2, RBM47, BASP1, SLC6A14,
IDO1, DUSP6, HLA-G, HLA-F, MAPK13, CDH11, PGGHG, ZBTB18, ROBO1, CTTN, XK, ABHD4, CTSD, PAK1, SLIT2, LRIG1

Down-regulated or lower (62):
TCF4, MRPL40, FHL1, CLEC2B, CSTA, PLAGL1, PRAME, NETO2, PDGFC, RHOBTB3, MELK, KRT17, EGFR, TYRP1, CCL2, YTHDF1, MAGEA6, EIF5A, SDC2, TGFBI, GPM6B, CCNB2, ABHD2, CDC42, MEF2C,
GLUL, MSMB, FGFR3, EFEMP1, POLE2, GALNT1, MAPKAPK3, RPL38, EMP3, MEX3C, SORD, ZMYM2, TPSB2, CD36, ITM2A, GGH, RPS11, TPSAB1, DHRS2, FN1, POLR2I, TXNL1, VGLL4, IGFBP3, TUBB6,
MAGEA3, ACAA2, CLTA, H1-2, RTN1, RHOB, AKAP12, SERPINA3, DHRS7, ME2, EMP1, DPYSL2
